Organism: Homo sapiens
Source: Harmonizome dataset Tahoe Therapeutics Tahoe 100M Perturbation Atlas
Set type: drug perturbation
Association: gene-drug perturbation associations by differential expression of gene following drug perturbation
Measurement: gene expression by RNA-seq

Increased expression (100):
GAPDH NALF1 PABPC1 B2M LSAMP TPT1 EIF1 ACTG1 TCF7L2 PDE4D VIM RBMS3 FTL STAT3 FMN1 VCL GATA3 MYO6 CD55 RPL23 HSP90AA1 RPL35A BMPR2 RPL19 ZBTB20
RPLP0 RPL37A ZSWIM6 N4BP2L2 TOP2A IGF2 NUCKS1 PLPP1 FN1 RPLP1 SIK2 VMP1 TCF12 SRRM2 CCNI MEIS2 EFNA5 PLEKHA5 SYT1 RPS12 RACK1 RPS23 DPH6 DCAF7 SLC38A2
CADM2 RPS6 KLF6 FHIT RHOBTB3 RAD51B DEK ANTXR1 DIAPH2 RPS8 RPL7A TPM1 ITGA2 RPL7 ANGPT1 PLCB1 RPL17-C18orf32 PRRC2C IFI16 LRRFIP1 RIGI HLA-A GLCCI1 PRKCA CDH13
ANXA2 EXT1 MT2A RPS29 POFUT4 JMJD1C IGFBP3 SLITRK6 CBX3 PTMA CALD1 MCL1 RNF213 RASSF8 KLHL13 H3-3B S100A9 LGR5 TENM4 IFI6 CALU RABGEF1 PRKG1 SRSF11 PDLIM5

Decreased expression (100):
- AKAP12 (A-kinase anchoring protein 12)
- HELZ (helicase with zinc finger)
- LPIN1 (lipin 1)
- FAM13A (family with sequence similarity 13 member A)
- GBE1 (1,4-alpha-glucan branching enzyme 1)
- KDM3A (lysine demethylase 3A)
- MYH10 (myosin heavy chain 10)
- TNKS (tankyrase)
- CLTC (clathrin heavy chain)
- MYH9 (myosin heavy chain 9)
- NPM1 (nucleophosmin 1)
- COL3A1 (collagen type III alpha 1 chain)
- CASC3 (CASC3 exon junction complex subunit)
- CCNY (cyclin Y)
- TAF1D (TATA-box binding protein associated factor, RNA polymerase I subunit D)
- NPEPPS (aminopeptidase puromycin sensitive)
- MARCHF6 (membrane associated ring-CH-type finger 6)
- UBR5 (ubiquitin protein ligase E3 component n-recognin 5)
- PPM1D (protein phosphatase, Mg2+/Mn2+ dependent 1D)
- PEAK1 (pseudopodium enriched atypical kinase 1)
- OGA (O-GlcNAcase)
- HSPA8 (heat shock protein family A (Hsp70) member 8)
- CDC27 (cell division cycle 27)
- PLAT (plasminogen activator, tissue type)
- PTPN13 (protein tyrosine phosphatase non-receptor type 13)
- ASH1L (ASH1 like histone lysine methyltransferase)
- NREP (neuronal regeneration related protein)
- MYCN (MYCN proto-oncogene, bHLH transcription factor)
- RPS2 (ribosomal protein S2)
- EIF4H (eukaryotic translation initiation factor 4H)
- PTPRD (protein tyrosine phosphatase receptor type D)
- DTNA (dystrobrevin alpha)
- COL4A2 (collagen type IV alpha 2 chain)
- PICALM (phosphatidylinositol binding clathrin assembly protein)
- GATAD2B (GATA zinc finger domain containing 2B)
- XPO1 (exportin 1)
- ADAR (adenosine deaminase RNA specific)
- H1-4 (H1.4 linker histone, cluster member)
- CEP95 (centrosomal protein 95)
- LMAN1 (lectin, mannose binding 1)
- CNOT1 (CCR4-NOT transcription complex subunit 1)
- COL4A1 (collagen type IV alpha 1 chain)
- NCAM2 (neural cell adhesion molecule 2)
- DDX3Y (DEAD-box helicase 3 Y-linked)
- PIBF1 (progesterone immunomodulatory binding factor 1)
- NIPBL (NIPBL cohesin loading factor)
- KMT2C (lysine methyltransferase 2C)
- GPBP1 (GC-rich promoter binding protein 1)
- CDC73 (cell division cycle 73)
- PHF21A (PHD finger protein 21A)
- ZFAND3 (zinc finger AN1-type containing 3)
- CDK12 (cyclin dependent kinase 12)
- HAND2 (heart and neural crest derivatives expressed 2)
- GOLGA4 (golgin A4)
- TBL1XR1 (TBL1X/Y related 1)
- SUCO (SUN domain containing ossification factor)
- DDX6 (DEAD-box helicase 6)
- ST13 (ST13 Hsp70 interacting protein)
- AKT3 (AKT serine/threonine kinase 3)
- TFRC (transferrin receptor)
- ZC3H11A (zinc finger CCCH-type containing 11A)
- NEK7 (NIMA related kinase 7)
- SRSF1 (serine and arginine rich splicing factor 1)
- CSNK1G1 (casein kinase 1 gamma 1)
- KIAA1217 (KIAA1217)
- COL18A1 (collagen type XVIII alpha 1 chain)
- SOS1 (SOS Ras/Rac guanine nucleotide exchange factor 1)
- GPCPD1 (glycerophosphocholine phosphodiesterase 1)
- MBTD1 (mbt domain containing 1)
- LONP2 (lon peptidase 2, peroxisomal)
- PPP2R2A (protein phosphatase 2 regulatory subunit Balpha)
- HNRNPDL (heterogeneous nuclear ribonucleoprotein D like)
- STARD4 (StAR related lipid transfer domain containing 4)
- MAP3K1 (mitogen-activated protein kinase kinase kinase 1)
- HNRNPU (heterogeneous nuclear ribonucleoprotein U)
- PRPF3 (pre-mRNA processing factor 3)
- C2orf42 (chromosome 2 open reading frame 42)
- P4HB (prolyl 4-hydroxylase subunit beta)
- VGF (VGF nerve growth factor inducible)
- HNRNPA3 (heterogeneous nuclear ribonucleoprotein A3)
- MAP1B (microtubule associated protein 1B)
- SEC24D (SEC24 homolog D, COPII component)
- SRP54 (signal recognition particle 54)
- TENT2 (terminal nucleotidyltransferase 2)
- SMYD3 (SET and MYND domain containing 3)
- UBE2Z (ubiquitin conjugating enzyme E2 Z)
- FXR1 (FMR1 autosomal homolog 1)
- BNIP3L (BCL2 interacting protein 3 like)
- PTK2 (protein tyrosine kinase 2)
- ARHGAP9 (Rho GTPase activating protein 9)
- ZMIZ1 (zinc finger MIZ-type containing 1)
- ZNF37A (zinc finger protein 37A)
- RANBP10 (RAN binding protein 10)
- RC3H1 (ring finger and CCCH-type domains 1)
- GPC5 (glypican 5)
- MDM2 (MDM2 proto-oncogene)
- MLLT10 (MLLT10 histone lysine methyltransferase DOT1L cofactor)
- MXI1 (MAX interactor 1, dimerization protein)
- HIF1A (hypoxia inducible factor 1 subunit alpha)
- YME1L1 (YME1 like 1 ATPase)

Gene set: Ciclopirox_CHP-212
Ciclopirox perturbation in CHP-212 cell line (Tahoe Therapeutics)
